Gene set: BRD-K96389533
Species: Homo sapiens
Database: Harmonizome dataset LINCS L1000 CMAP Chemical Perturbation Consensus Signatures
Set type: small molecule perturbation
Association: gene-small molecule associations by differential expression of gene following small molecule perturbation
Measurement: gene expression by L1000 assay

Increased expression (242):
RPS11, DIP2C, SATB1, TUT4, ZNF274, FCHSD2, MBD4, AKAP9, CAPN7, TASOR2, PAXBP1, RPL27A, BBS1, ARHGEF6, TYW1, DERL1, PCF11, RPS16, RASA4, EIF6, SLC43A1, ABCA1, DCTN6, PNN, GSE1,
NPEPPS, WDFY3, PHF8, COPA, SON, RPL41, WDR59, PHLPP1, CEP350, PHF3, MAN1A1, NCOA3, RGS13, CCNT2, PABPC1, ZBTB35, ZBTB40, ZCCHC14, MAP1A, RSRC2, RPS10, SPP1, METTL3, IRAG2, RPS20,
WDR19, RAF1, NUCLEOLIN, PPWD1, MCM2, TBC1D2B, GOLGA8A, PPP2CB, PRDX1, DHX29, ERCC4, CA2, ANKRD17, GPATCH8, SREK1, KIDINS220, WIPF2, PPFIA1, GOLGA4, SMC3, CARD8, ALDH5A1, RPS24, HIPK1, SETD5,
TSC1, ARHGAP24, ZNF107, CDK14, RBM5, ADNP, SRRM1, ATF7IP, CD27, PUM1, SELENOP, GPBP1L1, PZP, KLHL3, EEF1A1, BTN2A1, PDE4DIP, GRB10, UPF3A, WRN, SEC24B, FNDC3B, MATR3, PRDM10, MAN2A1,
USP24, PHC1, TERF2, BLTP1, FEM1B, POLR2K, RBM25, SF3B1, TSPYL5, ROCK1, USO1, ARGLU1, PLCL2, TOX3, AHSA1, RPL31, TAAR2, TMEM248, WAC, RPS6KB1, RASA2, CHST4, FRYL, TRAK1, ARMCX1,
EGLN1, CPEB1, RPS19, PURA, GPR75, FBXL14, ST3GAL6, COPB1, ARSB, USP16, TLN2, PLIN4, MCF2L, WASHC5, CSAD, FGA, USP47, ECHDC1, DST, GREM1, HAUS5, CRKL, A2M, INSR, GGNBP2,
TPCN1, TFDP1, DDX3X, CLCN6, CUL1, ZNF281, KTN1, CYTIP, ZNF331, TAF1D, HERC1, PLCG2, ADAMTSL3, PROZ, DNAJA1, RBM26, VAMP1, SLBP, NACA, SYNE1, AP3B1, CCR2, EP400, NSUN6, ANKRD10,
SENP6, PDCD6IP, RBBP6, DHFR, MED23, TRAPPC10, RBM41, RPS8, RREB1, TAF4, UTP3, CD84, VPS13B, TIAL1, SCUBE3, PILRB, PRPF38B, OR12D3, DLG3, ILF3, STAG3, TNS1, ABHD3, NCOA6, TMEM43,
NKRF, DENND1B, CENPC, ANKRD46, IPO7, ZNF23, UBR2, NUP133, PLSCR4, CLASP1, NT5C2, ZBTB1, PRP4K, SLCO2B1, MED1, CPT1A, CD164, TPP2, SMCHD1, PHLPP2, SLAMF8, CWC25, ANKRD11, ATM, HMGN1,
TNFAIP8, AQR, CYSLTR2, MTMR4, SETD2, MCM4, CDK12, ATAD2, PPP4R3A, OR7A5, NR3C2, SYNJ2, PEX1, LMBRD1, MTREX, BTAF1, PCBP2

Decreased expression (411):
LFNG, FEZ1, PPP1R37, LRRC20, STMN3, ABHD8, ADAMTS8, SHH, ZNF785, SOX18, SCNN1D, EIF4A1, FGF3, HIC1, NEUROG3, CHRNE, POU3F3, MAPK8IP1, TYMP, ICAM5, LHX5, LRRC3, VCX2, NEU2, SNN,
MAPK4, PDZD7, LGALS3, NTN3, PIWIL2, MVK, S1PR5, ADGRB2, ERVMER34-1, VSX1, GSC2, HOXD12, HBQ1, PRDM8, KCNQ2, OR3A2, SNAPC2, KRT4, RHOC, NCS1, CD7, FSCN2, ZNF358, GZMM, ETS1,
OMP, RAMP2, ZSCAN2, PIGQ, CINP, CES1P1, VWA1, FKBP8, MAPK8IP2, BCL7C, NEUROG2, MSLN, GRK1, ATG3, MMP17, BAIAP2, HTR1A, TMEM222, PODXL2, PRLH, SLC6A4, RAB40AL, SLC39A1, GRIN2D, NT5M,
ADGRB1, FBXL8, TEX264, DNAJB5, KCTD17, TREX2, NECAB3, ADRB1, ADAMTSL2, GGPS1, GP9, HMGCL, EEF1AKMT2, GNAT1, EMID1, CFP, HAUS7, DKK4, EMD, TNFAIP2, FXYD7, NAT8B, MLLT1, PRSS50, NPPC,
PCDH1, FGF20, ONECUT2, APOBR, AANAT, CRYGC, ARHGAP4, ARHGAP28, PLEKHA4, ASCL2, SLC68A1, TRIM46, LIM2, TSKS, MYLK3, DAPK3, GNLY, CLDN11, BBLN, WNT7A, LCN1, FNDC8, GNRH2, NDOR1, WNT11,
ARFRP1, NTN1, OTUD7B, CHPF, JPH2, STOML1, GDAP1, DYRK1B, BCAS3, TEX28, FN3K, SOX14, ETNK2, REXO5, LGALS1, CFAP410, FJX1, CRYBB3, S1PR2, RAB9BP1, EXTL1, KCNQ4, H2BC11, S1PR4, MRPL24,
SCRT1, P3H4, SGSH, DDX4, GAS2L1, SLC49A3, ASB4, PRMT7, NFE2, FGF8, IFI35, NPBWR2, NCR1, FZR1, FAM110D, GJA5, CBARP, RLN2, PRM2, INSL6, OPRD1, PITX3, THYN1, SYNGR4, KANK3,
B3GAT3, ADORA1, ALLC, INO80B, INSL3, NECTIN1, RNF25, HKDC1, MRM1, LTBP4, FAM3A, MRPL28, CHRND, LBX1, TAX1BP3, EDN1, CACNA1E, RHBDD3, CACNA1B, FGF18, ADRA2C, RHBDL1, CC2D1A, TSSC4, TIMCC,
PSPN, OR1A2, MAL, SGCA, TRAPPC8, RIMS1, MRPL41, MYOM2, SLC38A12, KDM4D, LYPD1, FFAR2, PLEKHH3, ABO, IRGC, GRIK4, COL18A1, TMEM121, PTMS, RNF43, HSD3B1, AGBL5, ABCB9, IL17B, RGS12,
RPS6KA1, PMVK, RASIP1, SLC1A7, GRAP, PDGFA, PLEKHF1, SPI1, DRD4, HIF1AN, NSMF, UROS, QPCTL, CASS4, HCK, BPY2, HTR7P1, NKX2-8, IDH3B, ELOA2, TNNI2, PDZK1IP1, DNAH17, HSDL2, RAB11B,
CDH15, SLC25A42, TPSD1, FBXO24, SORBS3, CENPB, CPTP, TRPM8, CTSF, OCEL1, AAGAB, RLN1, METRN, RPIA, EEF1A2, S100G, PLCH2, CFD, SH3GLB2, RBFOX1, FBXL15, STK10, GPR39, HAAO, PDLIM2,
RWDD2B, HIRIP3, PCDHA10, GLRA1, CYP1A1, BCAT2, TEAD4, SLC4A3, HOXB8, PSEN2, RASSF1, SLC25A11, LZTS3, SNTG2, ZAP70, DUSP21, ULK4, ADH5, LAMC3, KCNJ4, DUX4L8, PRICKLE3, POU6F2, HCFC1R1, RRP7A,
TNNC2, IER2, DECR2, NR5A1, PON2, ARF5, LMX1B, KNOP1, NXT1, ZNF613, CACNA1S, NMUR1, DACH1, LILRP2, H1-1, DDN, GDF11, ABCA7, CDC42EP4, MGMT, BOK, CLTB, PRR36, CASP1, CNDP2,
MAP2, GRTP1, FBXO22, WNT6, KLHL7, L1CAM, ESRRB, LAGE3, GSDMD, ANKRD2, ACVRL1, CCNJL, ETV4, SLC12A4, SLC2A4RG, ABCD1, UNC119, CBX3, PHKG1, HOXD9, GNB2, ALPI, HABP4, ITPKA, CDX4,
KCNMB4, CCAR2, FAM182A, SLC52A1, PPP2R3B, HEYL, GPR157, NAA10, ACSM1, ZBTB33, CTSD, IFNW1, GNGT1, CHRNA4, PACSIN3, OPRM1, CHODL, NHP2, GPR32, PGAP6, TRAIP, PRKCG, FFAR3, RCC1, UPP1,
WSCD1, SCN1A, TRAPPC3, DRD2, HYI, SHANK1, NPAS1, ITGB8, TMEM259, H3-4, NPHS1, BLVRA, KCNK13, ZMAT5, KLK14, STK11, HTR4, BPNT1, SEC14L3, GCM1, VEGFB, DEGS1, R3HDM4, TPRA1, ZNF79,
EFNA2, SURF2, FBXO2, HRC, MPPED1, PPEF1, WT1-AS, ETV2, TSSK2, NBEAL2, ATXN7L1
